Organism: Homo sapiens
Source: Harmonizome dataset CM4AI KOLF21J CRISPRi Gene Perturbation Atlas
Set type: gene perturbation
Association: gene-gene perturbation associations by differential expression of gene A following perturbation of gene B
Measurement: gene expression by RNA-seq

Increased expression (283):
BMP8A, CD68, LY96, TPPP2, OR2A14, IFNG, AANAT, INCA1, DGAT2L6, GET4, VSTM1, SLC2A9, PAX7, CRHR1, CSAG3, CDK20, PCDH12, LPAR5, TM4SF20, MFSD6L, XKR3, PSPN, NPIPA7, CYP26A1, ART1,
ART3, IRF2-DT, LIF, TENT5C, CNR2, PCDHB4, RUFY4, H2BC12, ZNRD2, PCDHB9, MFF, PARP3, CCNB3, GJB5, KCNJ9, PI16, SLC46A2, MILR1, SCGB3A2, TMEM244, UNC13C, NCF1, CILP, NDST4, PON1,
GFRA3, LYVE1, BMP5, SULT6B1, GALR2, RTN4RL1, THSD1, SPX, CHRNB3, STK31, PRDM1, NR4A3, CDC73, BCAT2, SEC24A, C6orf58, MED10, CORO1B, SLC5A11, GUCY2D, LCN10, GLRA3, KCNIP3, NUDT18, GMNC,
LHX6, SPMAP2L, BTBD9, RAX2, SIM1, RD3, SLC2A5, SLC2A7, ACSL5, ZNF441, GPR37L1, ABCA8, PRDM7, GOLGA6L7, GPAT3, EPOP, DRC5, CPNE8-AS1, H3-7, CFAP276, MINAR2, DNAAF8, CFAP77, GPRASP3, DNAI7,
FAM90A12, SMIM41, ASIC4, WNT9B, TEX101, TMIE, PCDHB14, PCDHA5, ZNF436, LIPC, SYCP2, NTRK2, PIGZ, HLF, RASL10A, CATSPER3, SIM2, STXBP6, FRK, PLEK2, C2, ALG10B, CCR9, SEMA3G, MSMO1,
SLC9A2, UBL4B, SLC45A2, ERRFI1, LRRD1, PFKFB1, C3orf49, CTF1, ALPK3, OR56A4, DNAH12, IDI2, TNN, CTSS, ULK3, AQP4, QNG1, GFI1B, LRRC43, CSPG5, ZNHIT6, HS3ST6, KLHL27, TTBK1, PCDHGB2,
PSG3, NPPA, PALMD, FNDC9, GCOM1, DLX5, TBC1D10C, CHRNA6, RSPH10B, TMEM139, MUC13, PRPH, IL19, IL1A, CYP26B1, P2RX3, COL6A5, CGB7, HLA-DQA2, SLC6A17, SLC47A2, NIPAL4, AGAP2, PDCD1LG2, POU6F1,
CBX8, TRIM55, COX6A2, IL9R, SST, TPH1, ADAM29, LRRC26, TMPPE, BPIFC, CLCNKB, LY6G5C, LRRC31, CCDC170, PARP15, LMX1A, PLA2G1B, CEACAM21, IL17B, ITGAL, CFP, NPR3, WFDC13, MADCAM1, GSDMA,
DCST1, ICAM2, CACNG3, LOXL4, CD8B, EPX, CARNS1, PSORS1C1, SLITRK1, KCNA5, POU4F1, ROM1, FGF16, LHX5, DDX5, CARD9, LRRC25, CARD6, MEIS1, SERPINB2, TLCD1, SRGAP3, IL20RA, SP100, RAMP3,
BATF2, SLC67A1, DEDD, KCNN3, PAN2, ATP5PB, GFY, LEKR1, UBA7, SCRG1, FAM89B, SNRPC, ZNF836, CASP7, CLDN6, GOLGA2, TBXAS1, WASHC5, ZMPSTE24, LRPPRC, HERPUD2, ATP1A1, SLC2A10, ID2, CHAF1B,
ORMDL3, KIF5B, EPM2AIP1, UQCC5, DNAL1, MARK3, POLE2, B4GALT1, CDKN3, CNNM1, ATP5F1A, SLC1A4, RCC1L, TRIM6, SPNS1, CAPRIN1, B3GALT5, TECR, NUP210L, NMRAL1, PPIP5K2, CTNNA1, FGF2, TMEM116, LRRC42,
FRMD3, TMCC1, SEC24D, LDLRAD3, TRIM22, SKP1, PDXP, RANBP9

Decreased expression (145):
- CCM2L (CCM2 like scaffold protein)
- MMP11 (matrix metallopeptidase 11)
- KCTD18 (potassium channel tetramerization domain containing 18)
- SMYD2 (SET and MYND domain containing 2)
- RO60 (Ro60, Y RNA binding protein)
- CLN6 (CLN6 transmembrane ER protein)
- RAB29 (RAB29, member RAS oncogene family)
- LIMS2 (LIM zinc finger domain containing 2)
- TNK1 (tyrosine kinase non receptor 1)
- CEP192 (centrosomal protein 192)
- LMO3 (LIM domain only 3)
- HCN3 (hyperpolarization activated cyclic nucleotide gated potassium channel 3)
- TMEM63C (transmembrane protein 63C)
- CATSPERQ (catsper channel auxiliary subunit theta)
- HAUS3 (HAUS augmin like complex subunit 3)
- CDK17 (cyclin dependent kinase 17)
- TMEM187 (transmembrane protein 187)
- PINLYP (phospholipase A2 inhibitor and LY6/PLAUR domain containing)
- FAM53C (family with sequence similarity 53 member C)
- CHST2 (carbohydrate sulfotransferase 2)
- QRICH2 (glutamine rich 2)
- SCTR (secretin receptor)
- BPTF (bromodomain PHD finger transcription factor)
- TRNP1 (TMF1 regulated nuclear protein 1)
- CDC34 (cell division cycle 34, ubiquitin conjugating enzyme)
- ZW10 (zw10 kinetochore protein)
- LRBA (LPS responsive beige-like anchor protein)
- MAP4K1 (mitogen-activated protein kinase kinase kinase kinase 1)
- ZSCAN22 (zinc finger and SCAN domain containing 22)
- ODAD2 (outer dynein arm docking complex subunit 2)
- ELF4 (E74 like ETS transcription factor 4)
- NEFL (neurofilament light chain)
- HERC6 (HECT and RLD domain containing E3 ubiquitin protein ligase family member 6)
- PAK4 (p21 (RAC1) activated kinase 4)
- MSANTD7 (Myb/SANT DNA binding domain containing 7)
- PDE6D (phosphodiesterase 6D)
- ATAD5 (ATPase family AAA domain containing 5)
- IL3RA (interleukin 3 receptor subunit alpha)
- TCF25 (TCF25 ribosome quality control complex subunit)
- CDHR3 (cadherin related family member 3)
- TUT7 (terminal uridylyl transferase 7)
- ALKBH7 (alkB homolog 7, RNA demethylase)
- CRIPTO (cripto, EGF-CFC family member)
- NOMO2 (NODAL modulator 2)
- ADORA2A (adenosine A2a receptor)
- MED1 (mediator complex subunit 1)
- SEMA4G (semaphorin 4G)
- ANKRD36C (ankyrin repeat domain 36C)
- MYBBP1A (MYB binding protein 1a)
- CCDC169 (coiled-coil domain containing 169)
- EDNRB (endothelin receptor type B)
- SMC1A (structural maintenance of chromosomes 1A)
- TMPRSS11E (transmembrane serine protease 11E)
- LURAP1L (leucine rich adaptor protein 1 like)
- SOCS2 (suppressor of cytokine signaling 2)
- ERVFRD-1 (endogenous retrovirus group FRD member 1, envelope)
- NFE2 (nuclear factor, erythroid 2)
- VENTX (VENT homeobox)
- NPIPB7 (nuclear pore complex interacting protein family member B7)
- TMEM236 (transmembrane protein 236)
- PNMA6A (PNMA family member 6A)
- KYNU (kynureninase)
- CA3 (carbonic anhydrase 3)
- TP53TG5 (TP53 target 5)
- INSL3 (insulin like 3)
- ELAPOR1 (endosome-lysosome associated apoptosis and autophagy regulator 1)
- LRRIQ3 (leucine rich repeats and IQ motif containing 3)
- NIPAL1 (NIPA like domain containing 1)
- POU2AF3 (POU class 2 homeobox associating factor 3)
- ALDH3B1 (aldehyde dehydrogenase 3 family member B1)
- TBXA2R (thromboxane A2 receptor)
- SSC5D (scavenger receptor cysteine rich family member with 5 domains)
- LTBP2 (latent transforming growth factor beta binding protein 2)
- ZEB1 (zinc finger E-box binding homeobox 1)
- TMEM255A (transmembrane protein 255A)
- RBM24 (RNA binding motif protein 24)
- SVOPL (SVOP like)
- FAT2 (FAT atypical cadherin 2)
- PAGE4 (PAGE family member 4)
- ALX4 (ALX homeobox 4)
- MST1R (macrophage stimulating 1 receptor)
- POU3F4 (POU class 3 homeobox 4)
- SLC24A4 (solute carrier family 24 member 4)
- OR2H2 (olfactory receptor family 2 subfamily H member 2)
- ZMYM2 (zinc finger MYM-type containing 2)
- LKAAEAR1 (LKAAEAR motif containing 1)
- TMOD4 (tropomodulin 4)
- ZNF334 (zinc finger protein 334)
- SNTB1 (syntrophin beta 1)
- ZNF181 (zinc finger protein 181)
- MYH14 (myosin heavy chain 14)
- CEACAM19 (CEA cell adhesion molecule 19)
- TCTA (T cell leukemia translocation altered)
- OXSM (3-oxoacyl-ACP synthase, mitochondrial)
- CENPX (centromere protein X)
- STK17B (serine/threonine kinase 17b)
- NSMCE4A (NSE4A component of SMC5/6 complex)
- CNBD2 (cyclic nucleotide binding domain containing 2)
- RND1 (Rho family GTPase 1)
- NPNT (nephronectin)
- MAF (MAF bZIP transcription factor)
- MALL (mal, T cell differentiation protein like)
- SERPINF1 (serpin family F member 1)
- CNTN4 (contactin 4)
- JMY (junction mediating and regulatory protein, p53 cofactor)
- C8orf58 (chromosome 8 open reading frame 58)
- PPP1R14A (protein phosphatase 1 regulatory inhibitor subunit 14A)
- TMEM59 (transmembrane protein 59)
- RPP25 (ribonuclease P/MRP subunit p25)
- FAM234B (family with sequence similarity 234 member B)
- JUND (JunD proto-oncogene, AP-1 transcription factor subunit)
- ZBED11 (zinc finger BED-type containing 11)
- SCN5A (sodium voltage-gated channel alpha subunit 5)
- ADGRV1 (adhesion G protein-coupled receptor V1)
- CYP2R1 (cytochrome P450 family 2 subfamily R member 1)
- IL7 (interleukin 7)
- PDZK1 (PDZ domain containing 1)
- PALS2 (protein associated with LIN7 2, MAGUK p55 family member)
- TTF2 (transcription termination factor 2)
- MAP1LC3B (microtubule associated protein 1 light chain 3 beta)
- NMI (N-myc and STAT interactor)
- FBXO36 (F-box protein 36)
- ENPP2 (ectonucleotide pyrophosphatase/phosphodiesterase 2)
- TAF1C (TATA-box binding protein associated factor, RNA polymerase I subunit C)
- GJD3 (gap junction protein delta 3)
- CHRNA9 (cholinergic receptor nicotinic alpha 9 subunit)
- RNF128 (ring finger protein 128)
- IGFBP3 (insulin like growth factor binding protein 3)
- CERS3 (ceramide synthase 3)
- ADRA1D (adrenoceptor alpha 1D)
- C1orf53 (chromosome 1 open reading frame 53)
- SULT1A3 (sulfotransferase family 1A member 3)
- VIPR1 (vasoactive intestinal peptide receptor 1)
- MAFA (MAF bZIP transcription factor A)
- SLC12A5 (solute carrier family 12 member 5)
- LINGO2 (leucine rich repeat and Ig domain containing 2)
- CTBP1 (C-terminal binding protein 1)
- KIF1B (kinesin family member 1B)
- SDCBP2 (syndecan binding protein 2)
- TM2D2 (TM2 domain containing 2)
- DDR1 (discoidin domain receptor tyrosine kinase 1)
- MTHFD1 (methylenetetrahydrofolate dehydrogenase, cyclohydrolase and formyltetrahydrofolate synthetase 1)
- NRBP1 (nuclear receptor binding protein 1)
- MID1 (midline 1)
- SH3BP2 (SH3 domain binding protein 2)

Gene list: SYF2
SYF2 pre-mRNA-splicing factor. This gene encodes a nuclear protein that interacts with cyclin D-type binding-protein 1, which is thought to be a cell cycle regulator at the G1/S transition. Alternate transcriptional splice variants, encoding different isoforms, have been characterized. [provided by RefSeq, Jul 2008] (NCBI Entrez Gene Database, 25949)
